Dexamethasone-300 mg/kg in Corn Oil-Rat-Kidney-1d
Rattus norvegicus, Enrichr library DrugMatrix

Set type: genes differentially expressed in rat or human cells and tissues after a compound
Resource: https://ntp.niehs.nih.gov/drugmatrix/

Up-regulated or higher (305):
Slc38a3, Defb1, Tnfrsf9, Rab17, Rpsa, Immt, Acta2, Tmed2, Rps11, Irak2, Pebp1, Chmp5, Ptgds, Rarres2, Ndufv2, Cubn, Egln1, Dnajb9, Stat3, Atp5f1a, Rab11fip3, Slc4a4, Gclc, Pdia3, Nlrp6,
Tpm4, Rps6, RT1-DMa, Rpl32, Ndrg1, Pcbp1, Odc1, Fh, Atp1b1, Slc3a1, Arfgap3, Psmc1, Enpep, Tsc22d3, Plekhb2, Ldhb, Acp5, Dcn, Mrps35, Clta, Etf1, Bckdk, Atp6ap2, Id4, Sephs1,
Slc37a4, Klf9, Per1, Sag, Rpl10, Tor1b, Rack1, Pdk2, Depp1, Hprt1, Ahcy, Sypl1, Slc3a2, UGT1A6, Pnpla2, Pttg1ip, Acp2, Itgb1, Rps8, Mrps7, Psma6, Slc27a2, Mcl1, Rbis, Dab2ip,
Slco1a8, Usp20, Adh1c, Comt, Slc13a2, Tmem252, Psmd12, Sptbn1, Nedd8, Sec11a, Tsku, Cisd3, Psmd3, Atp6v1h, Rheb, Hibadh, Atp6v1f, Zfp36, Canx, Rab11fip5, Fhl1, Bsg, Hmgb1, Suclg1, Ibsp,
Lrpprc, Cox7b, Cdkn1a, Gstm1, Gsta3, Cyp4a8, Sult1a1, Nupr1, Hspa4, Lama1, Acss2, Dync1i2, Akr1c14, Tmem50b, Vmp1, Igfbp3, Lgals3, Hip1r, Ndfip1, Hspbap1, Atp5po, Psat1, Dhdds, Glul, Tpt1, Snrpel1,
Hif1a, Btbd2, Pck1, Rgs2, Ppp3r1, Snx5, Ak4, Tmem135, Ezr, Slc25a25, Creld2, Cdkn1c, Trak1, Selenop, Atp6v1a, Pgk1, Txnip, Arf4, Cs, Gars1, Hk1, Ndufb7, Secisbp2l, Hacl1, Cryab,
Cotl1, Prodh1, Pex11a, Gnmt, Ldhal1, Irf2bpl, Arg2, Etnk1, Esd, Rnf19a, Lypla2, Slc38a2, Slc25a3, Ammecr1l, Dstn, Idh3g, Adamtsl2, Wsb2, Crem, Hspe1, Arhgap27, Mgp, Fkbp5, Ivd, Cib1,
Nat8f3, Stx18, Maf, Kat2b, G6pd, Glyatl2, Gldc, Auh, Cdhr5, Tdrd7, Uso1, Ldha, Clpx, Cavin1, Rraga, Cyb5a, Cdh1, Slc7a7, Churc1, Rps20, RT1-DMb, Ethe1, Gramd1b, Creg1, C1qbp,
Ankrd13c, Hipk1, Tns1, Wbp1l, Tfrc, Wls, Spsb1, Uqcrh, Ppp1cb, Adra2b, Tgoln2, Mphosph8, Ceacam1, Gclm, Tst, Mif, Herpud1, Gpx3, Calm3, RGD1564906, Fam20c, Acly, Mfn2, Mmp11, LOC679725,
Cldn3, Gamt, Rab11a, Ubqln1, Akr1b1, Spp1, Pts, Timm10, Csrp1, Ggh, Calb1, Slc6a8, Pnp, Cdo1, Tspan3, Upb1, Degs1, Aifm1, LOC690109, Arid2, Slc25a4, Usp2, Ctsh, Cd63, Fth1,
Gsta2, Psmd6, G6pc1, Gal, Eps8, Cox5a, Ciapin1, Pyroxd2, Rab11b, Use1, Fbp1, Atp5f1c, Ak2, Slc2a5, Rnpep, Cyb5b, Mfge8, Hsd17b12, Arl6ip5, Nherf1, Prps1, Fahd2a, Stard10, Mfn1, Ppp2ca,
Rps6kl1, Fam120a, RGD1565889, Slc31a2, Tgm2, Rpl39, Atp5pb, Pnrc1, Ip6k1, Btg2, Cebpd, Ccn2, Cbr4, Pgam1, Ftcd, Klk1b3, Ugp2, Dpp7, Mapk6, Ipmk, Sdcbp, Abcb10, Atp5mc1, Sdhb, Clcnka,
C10h5orf15, Aldh3a2, Mdh2, Ndufs2

Down-regulated or lower (295):
Pkig, Plac8, Mat2b, Zeb1, Marcks, Cxcl16, Atp5mc2, Pah, Tagln2, Umod, Bend5, Glb1, Kcna2, Coprs, Dock8, Tmlhe, Atp5mc3, Adora3, Nit1, Cdip1, Cpq, Pfdn1, Cul3, Plbd2, Gc,
Prkra, Col6a3, Cnot8, Lrp2, Tcp1, Acy1, Akr7a3, Inmt, Dram2, LOC100125365, Cnpy3, Gpm6a, Dao, Crb3, Gng13, Sult1c2a, Arl2bp, Bdh2, Scnm1, Pold4, Cd302, Dusp3, Hadhb, Pecr, Cela1,
Sostdc1, Rab29, Amacr, Dio1, Trappc1, Ntmt1, Mrps23, Mesd, Vps29, Slc22a12, Tmem176a, Rps3a, Ctsl, Iah1, Mpp1, C5h1orf210, LOC100910973, Hadh, Tmem205, LOC302085, Hspa8, Rida, Pabir1, Maf1, Mtarc2,
Cd74, Flna, Fuom, Epcam, Sft2d1, Hsbp1, Macrod1, Pcolce, Mrpl28, Tarbp2, Slc35b3, Slc22a18, Dusp11, Ndufb8, Crat, Snx6, Prpsap2, Rps17, Calml4, Serf2, Glod5, Tff3, Txn1, Aadat, Aspa,
Hrg, Ttc1, Acsm2, Ces1c, Alas2, Cox19, Osgin1, Acadvl, Prc1, Ndufa3, Ddc, Nipsnap1, Rpl12, Ugdh, Prxl2b, Galnt11, Abhd14b, Cox7a2l, Wbp2, Anapc5, Cltrn, Prodh2, Dpys, Ndufs7, Agrn,
Aldh6a1, LOC685548, Babam2, Nid2, Kmt5a, Xylb, Prph, Mrps5, Coa5, Ldhd, Scoc, RGD1561181, Spats2, Yipf1, Grhpr, Slc6a18, Psme1, Ctdsp1, Cmbl, Tsen34, Sgta, Pitpnb, Acadl, Mrpl15, Kgd4,
Folr1, Slc17a5, Mrps24, Ppp1cc, Nap1l4, Uap1l1, Micos10, Agxt2, Tyrobp, Bkgd, Ivns1abp, Apcs, Larp4b, Gnb1, Gatm, Nme3, Rnf10, Fn3k, Itm2c, Eln, Anpep, Palm2akap2, Gstp1, Rnaset2, Ninj1,
Cx3cl1, Kmo, Mcrip2, Nrep, Atrnl1, Slc25a30, Col4a1, Dhrs1, Tacr1, Agtrap, Ccl6, Dusp7, Tram1, Cndp1, Nfib, Lyz2, Lgals3bp, Decr1, Slc22a1, Mrpl9, Acadm, Rnf5, Banf1, Glmp, Sert1,
Ltbp4, Dus1l, Id3, Anxa1, S100a16, Fads1, Hnrnpm, Atp6v1c1, Igfbp5, Mrps33, Hoga1, Hao2, Prdx2, Copz1, Mpc1, RT1-Da, Cops9, Tln1, Hmga2, Ppp1r1a, Dnpep, Spp2, Slc39a8, Cyp2e1, Gdi2,
Sox18, Nit2, Rnls, Sod1, Rab5a, Espn, Ptcd3, Cuta, Cox14, Popdc2, Fgf9, Nedd4, Crtap, Fxyd2, Cycs, Fbln5, Rbp1, Retsat, LOC103690178, Smagp, Haao, Mbd3, Msrb1, Hmgn1, Il33,
C18h18orf32, Snx3, Mrps25, Me1, Bnip3l, Eci3, Cdk1, Osbpl9, Atp5f1d, Rps19, Gstt3, Mgat4b, Vps25, Thnsl2, Dcxr, Rhoc, Slc22a2, Hbs1l, Sat2, Stmp1, Nr1h4, Igsf11, Kifc1, Slc25a10, Sumo3,
Tmem126a, Tmem256, Pxmp4, Prlr, Lrpap1, Sparc, Cxcl12, Akr1a1, Lamp1, Kiaa1191, Cfl1, Crym, Abhd14a, Mrpl16, Gucy1b2, Myh9, Pfdn5, Tubb4b, Rbpms2, Igfbp2
